Organism: Homo sapiens
Source: Harmonizome dataset Tahoe Therapeutics Tahoe 100M Perturbation Atlas
Set type: drug perturbation
Association: gene-drug perturbation associations by differential expression of gene following drug perturbation
Measurement: gene expression by RNA-seq

Increased expression (100):
- B4GALT5 (beta-1,4-galactosyltransferase 5)
- GAPDH (glyceraldehyde-3-phosphate dehydrogenase)
- FAT1 (FAT atypical cadherin 1)
- PTBP3 (polypyrimidine tract binding protein 3)
- LRCH1 (leucine rich repeats and calponin homology domain containing 1)
- ABHD2 (abhydrolase domain containing 2, acylglycerol lipase)
- MAN1A1 (mannosidase alpha class 1A member 1)
- IFNGR1 (interferon gamma receptor 1)
- RHOBTB3 (Rho related BTB domain containing 3)
- TXNIP (thioredoxin interacting protein)
- STK24 (serine/threonine kinase 24)
- TSC22D1 (TSC22 domain family member 1)
- SRRM2 (serine/arginine repetitive matrix 2)
- N4BP2L2 (NEDD4 binding protein 2 like 2)
- C6orf132 (chromosome 6 open reading frame 132)
- LIMA1 (LIM domain and actin binding 1)
- NRIP1 (nuclear receptor interacting protein 1)
- MACC1 (MET transcriptional regulator MACC1)
- RNF149 (ring finger protein 149)
- RNF43 (ring finger protein 43)
- SLC12A2 (solute carrier family 12 member 2)
- PHLDA1 (pleckstrin homology like domain family A member 1)
- SPRED1 (sprouty related EVH1 domain containing 1)
- PDZD8 (PDZ domain containing 8)
- YAP1 (Yes1 associated transcriptional regulator)
- FTH1 (ferritin heavy chain 1)
- IL20RA (interleukin 20 receptor subunit alpha)
- B2M (beta-2-microglobulin)
- CTNND1 (catenin delta 1)
- KMT2E (lysine methyltransferase 2E (inactive))
- ELF3 (E74 like ETS transcription factor 3)
- HS2ST1 (heparan sulfate 2-O-sulfotransferase 1)
- ZFP36L1 (ZFP36 like 1 zinc finger CCCH-type)
- PHC3 (polyhomeotic homolog 3)
- GPCPD1 (glycerophosphocholine phosphodiesterase 1)
- AKAP13 (A-kinase anchoring protein 13)
- POTEF (POTE ankyrin domain family member F)
- ADAM10 (ADAM metallopeptidase domain 10)
- MAP3K5 (mitogen-activated protein kinase kinase kinase 5)
- SREBF2 (sterol regulatory element binding transcription factor 2)
- ANXA4 (annexin A4)
- HIF1A (hypoxia inducible factor 1 subunit alpha)
- MICU2 (mitochondrial calcium uptake 2)
- UBE2H (ubiquitin conjugating enzyme E2 H)
- UBC (ubiquitin C)
- CDCP1 (CUB domain containing protein 1)
- UBR2 (ubiquitin protein ligase E3 component n-recognin 2)
- ITGA2 (integrin subunit alpha 2)
- ARHGAP5 (Rho GTPase activating protein 5)
- ARGLU1 (arginine and glutamate rich 1)
- LCN2 (lipocalin 2)
- CPEB4 (cytoplasmic polyadenylation element binding protein 4)
- RBM33 (RNA binding motif protein 33)
- VEGFA (vascular endothelial growth factor A)
- SH3RF1 (SH3 domain containing ring finger 1)
- ZNF148 (zinc finger protein 148)
- ARHGEF12 (Rho guanine nucleotide exchange factor 12)
- FNIP1 (folliculin interacting protein 1)
- PACSIN2 (protein kinase C and casein kinase substrate in neurons 2)
- SMAD3 (SMAD family member 3)
- TCF7L2 (transcription factor 7 like 2)
- ASPH (aspartate beta-hydroxylase)
- TPM3 (tropomyosin 3)
- GPRC5A (G protein-coupled receptor class C group 5 member A)
- DIAPH1 (diaphanous related formin 1)
- MAP3K1 (mitogen-activated protein kinase kinase kinase 1)
- KLF3 (KLF transcription factor 3)
- SPATS2L (spermatogenesis associated serine rich 2 like)
- ZDHHC20 (zDHHC palmitoyltransferase 20)
- PLS1 (plastin 1)
- DAB2 (DAB adaptor protein 2)
- BCL2L1 (BCL2 like 1)
- PIAS1 (protein inhibitor of activated STAT 1)
- UBL3 (ubiquitin like 3)
- TM9SF3 (transmembrane 9 superfamily member 3)
- TJP2 (tight junction protein 2)
- SP3 (Sp3 transcription factor)
- OARD1 (O-acyl-ADP-ribose deacylase 1)
- BAZ2A (bromodomain adjacent to zinc finger domain 2A)
- B3GNT5 (UDP-GlcNAc:betaGal beta-1,3-N-acetylglucosaminyltransferase 5)
- PSMF1 (proteasome inhibitor subunit 1)
- MAP7 (microtubule associated protein 7)
- DSCAM (DS cell adhesion molecule)
- RAD23B (RAD23 nucleotide excision repair protein B)
- PGK1 (phosphoglycerate kinase 1)
- MKRN1 (makorin ring finger protein 1)
- SERINC5 (serine incorporator 5)
- CD46 (CD46 molecule)
- SIPA1L2 (signal induced proliferation associated 1 like 2)
- RASSF6 (Ras association domain family member 6)
- LDHA (lactate dehydrogenase A)
- MYH9 (myosin heavy chain 9)
- TAX1BP1 (Tax1 binding protein 1)
- RBM26 (RNA binding motif protein 26)
- RPS8 (ribosomal protein S8)
- NCKAP5 (NCK associated protein 5)
- CCDC6 (coiled-coil domain containing 6)
- RPS6 (ribosomal protein S6)
- EPHB2 (EPH receptor B2)
- ELF2 (E74 like ETS transcription factor 2)

Decreased expression (100):
SQSTM1, TPT1, INTS6, STAT1, HSPA5, RIGI, RNF213, LMO7, HSP90B1, GMDS, DNAJC15, EZR, SP100, ANXA2, PARP14, BTBD9, RRBP1, GCLC, NPSR1, FOS, XAF1, TRIO, MX2, ZSWIM6, P4HB,
CHST11, VCL, RSAD2, IGF1R, PLSCR1, IRF1, MUC20, EGLN3, TJP1, JUN, ANKRD10, HCN1, PTMA, ZC3HAV1, PLSCR2, RAB7A, SLC16A3, CYP3A5, OAS2, TSHZ2, SPAG9, ADIPOR2, MX1, IFIT3, H1-0,
CANX, ARHGEF38, MBNL2, UGDH, AHNAK, NCOA7, HNRNPA2B1, NDRG1, DDX60L, CSTPP1, FNDC3B, BLZF1, RABGAP1L, ITPKC, POF1B, LOC102724023, EPSTI1, ERN1, HDLBP, FBXO39, EGR1, ARHGAP26, CALR, DDX60, PRKCA,
AP3B1, EXT1, TUFT1, ARF4, NABP1, STS, GFPT1, LAMB3, ARL6IP1, TFRC, HM13, MBD5, MORF4L2, GBE1, SCD, ANXA1, NSMCE2, PLOD2, RBM39, DDIT3, WSB1, IFIH1, DIS3, LARP4B, HERPUD1

Gene set: Aspirin_COLO 205
Aspirin perturbation in COLO 205 cell line (Tahoe Therapeutics)
